Organism: Homo sapiens
Source: Enrichr library LINCS L1000 Chem Pert
Set type: genes differentially expressed after treatment with a drug or compound
Resource: https://clue.io/

Up-regulated or higher (75):
- ACAA2 (acetyl-CoA acyltransferase 2)
- ADAR (adenosine deaminase RNA specific)
- ADH5 (alcohol dehydrogenase 5 (class III), chi polypeptide)
- AIPL1 (AIP like 1 HSP90 co-chaperone)
- AKR1C3 (aldo-keto reductase family 1 member C3)
- AMACR (alpha-methylacyl-CoA racemase)
- ANKRA2 (ankyrin repeat family A member 2)
- ANXA2P1 (annexin A2 pseudogene 1)
- APEH (acylaminoacyl-peptide hydrolase)
- APOE (apolipoprotein E)
- ARHGEF3 (Rho guanine nucleotide exchange factor 3)
- ARID5B (AT-rich interaction domain 5B)
- ASAP2 (ArfGAP with SH3 domain, ankyrin repeat and PH domain 2)
- ASCL3 (achaete-scute family bHLH transcription factor 3)
- ATAD2 (ATPase family AAA domain containing 2)
- ATP2B1 (ATPase plasma membrane Ca2+ transporting 1)
- ATXN10 (ataxin 10)
- ATXN2L (ataxin 2 like)
- BAIAP2 (BAR/IMD domain containing adaptor protein 2)
- BATF (basic leucine zipper ATF-like transcription factor)
- BCLAF1 (BCL2 associated transcription factor 1)
- BGN (biglycan)
- BHLHE40 (basic helix-loop-helix family member e40)
- BIRC2 (baculoviral IAP repeat containing 2)
- CACYBP (calcyclin binding protein)
- CALY (calcyon neuron specific vesicular protein)
- CARMIL1 (capping protein regulator and myosin 1 linker 1)
- CBFA2T2 (CBFA2/RUNX1 partner transcriptional co-repressor 2)
- CCR9 (C-C motif chemokine receptor 9)
- CD209 (CD209 molecule)
- CDC40 (cell division cycle 40)
- CLN8 (CLN8 transmembrane ER and ERGIC protein)
- COIL (coilin)
- COL10A1 (collagen type X alpha 1 chain)
- CRISP1 (cysteine rich secretory protein 1)
- CTNNAL1 (catenin alpha like 1)
- DCAF6 (DDB1 and CUL4 associated factor 6)
- DHRS7 (dehydrogenase/reductase 7)
- DLGAP4 (DLG associated protein 4)
- DPT (dermatopontin)
- DSG2 (desmoglein 2)
- EP400 (E1A binding protein p400)
- FAIM (Fas apoptotic inhibitory molecule)
- FBXL6 (F-box and leucine rich repeat protein 6)
- FDFT1 (farnesyl-diphosphate farnesyltransferase 1)
- FERMT2 (FERM domain containing kindlin 2)
- FOXC2 (forkhead box C2)
- GAPDH (glyceraldehyde-3-phosphate dehydrogenase)
- GGCX (gamma-glutamyl carboxylase)
- GTF2H3 (general transcription factor IIH subunit 3)
- GUCY1B1 (guanylate cyclase 1 soluble subunit beta 1)
- GYS1 (glycogen synthase 1)
- HLF (HLF transcription factor, PAR bZIP family member)
- HTR5A (5-hydroxytryptamine receptor 5A)
- IQGAP1 (IQ motif containing GTPase activating protein 1)
- JPT2 (Jupiter microtubule associated homolog 2)
- KIF5B (kinesin family member 5B)
- LHCGR (luteinizing hormone/choriogonadotropin receptor)
- MMP1 (matrix metallopeptidase 1)
- MVB12B (multivesicular body subunit 12B)
- NAXD (NAD(P)HX dehydratase)
- NOTCH1 (notch receptor 1)
- NRG1 (neuregulin 1)
- NVL (nuclear VCP like)
- PNLIPRP2 (pancreatic lipase related protein 2 (gene/pseudogene))
- PRAF2 (PRA1 domain family member 2)
- PTPRC (protein tyrosine phosphatase receptor type C)
- RAC2 (Rac family small GTPase 2)
- RAP1GAP (RAP1 GTPase activating protein)
- SH3BP5 (SH3 domain binding protein 5)
- STK10 (serine/threonine kinase 10)
- SYK (spleen associated tyrosine kinase)
- UTP14A (UTP14A small subunit processome component)
- WSB1 (WD repeat and SOCS box containing 1)
- XRCC4 (X-ray repair cross complementing 4)

Down-regulated or lower (32):
ARHGDIB, C8orf44, GABRP, ARFRP1, AMBRA1, PAFAH1B3, ADGRG1, NIBAN1, ATP6V0A1, CYP1A1, GPX7, ACTR5, EED, ARL1, ERG28, CDC14A, ALDH6A1, BMP1, TFDP1, PAK4, CCT5, GFI1B, DEGS1, PPBP, DUSP4,
H2BC5, ADCY1, ANXA3, ANKRD2, FXYD3, STAT5B, OXCT1

Set: CPC017 MCF7 24H-gr 127935 hydrochloride-10.0
